Organism: Mus musculus
Source: Enrichr library RNAseq Automatic GEO Signatures Mouse
Set type: genes differentially expressed between conditions of a GEO RNA-seq study

Up-regulated or higher (250):
Rpl30, Evi5l, Ccdc90b, Tbca, Sox12, Tmem87a, Ndufs4, H2-T10, Gm12222, Msrb1, Mettl1, Gng5, Mrpl54, Tmem184c, Mycbp, Dpm2, Gcsh, Ndufa8, Tspan8, Pigf, Tmem134, Mrpl12, Rpp40, Syce2, Eif3i,
Gm3336, Pgpep1, Snrpd2, Cnih4, Exosc6, Dctpp1, Vat1, Mrpl57, Usp50, Pusl1, Whrn, Dap, Uqcrq, Gm9847, STRA13, Cuta, Snrpf, Timm10, Bola2, Ndufa12-ps, Ap3s1, Pierce1, Bbln, Ptges2, Nipsnap1,
Rtraf, Psrc1, Prdx2, Mpv17l2, Atox1, Uxt, G6pc3, Tmem97, Ndufb6, Kif21a, Agfg2, Gm28438, Fmc1, Efna3, Pabpc1, Gm6158, Cep164, Svbp, Mrpl55, Lactb, Micos10, Atp5mj, Cox7c, Bzw2, Vegfb,
Pfn2, Coxfa4, Pde1c, Glrx5, Mrpl30, Mgst3, Hmgn5, Dnajc2, Rps8, Cfap52, Rab11fip5, Sod1, Glrx2, Pafah1b3, Ptrh1, Mrps26, Eef1b2, Pop5, Tango2, Ccl20, Mif, Cox5a, Tm7sf2, BC002163, Memo1,
Cnih1, Cox8a, Cox6a1, Gm3650, Pabpc4, Imp3, Kng2, Rpl15, Uchl3, Pno1, Polr2l, Wdr83os, Dnajc21, Bri3bp, Rras, Tcea1-ps1, C1qbp, Mrpl42, Emc9, Itpka, Blvrb, Reep6, Rps11, Ctnnbip1, Ubxn11,
Ppp1r14b, Gm7658, Fgf18, Eif4ebp1, Scgb1a1, Hspe1, Wipi1, Mrps18b, Eipr1, Mcee, Atp5mc1, Hypk, Qdpr, Rpl29, Rplp1, Aprt, Ss18l2, Mrpl13, Rps18, Fcf1, Gm10076, Gm15500, Lztfl1, Mcrip2, Zmat3,
Cox6b1, Tmbim4, Ndufs6, Faim, Lzts1, Chchd10, Rpl19, Aen, Map1lc3a, Esd, Gm13132, Cox5b, Eef2kmt, Nhp2, Timm10b, Gm10288, 1810009A15Rik, Smc6, Apex1, Garnl3, Nme5, Tmem126a, Rusc1, Mgmt, Atp5if1,
Ogfrl1, Acd, Mapk13, Gm10275, Dalrd3, Polr2j, Uqcr11, Crybb3, Micos13, Tma7, Txndc17, Polr1g, Ndufa1, Polr2f, Fbp2, Gm21596, Timm8b, Erp29, Nme2, Rbis, Ttyh3, Retnlg, Vps29, Pmm1, AI413582,
Comtd1, Fbxo36, Pacrg, Rtf1, Rangrf, Hacd2, Cops9, Fkbp3, Ece2, Rnasek, P3h1, Sh3bgrl3, Jkamp, Ndufb4, Rp9, Cd59a, Dhps, Mrpl34, Atp5mg, Gemin8, Ndufc1, Gnl3, Plbd2, Abcb9, Ormdl2,
Rps2, Ctxn1, Rpsa, Eif4ebp2, Nme1, Ndufaf2, Prkra, Kng1, Pus7, Scgb3a2, Ndufa12, Rgs4, Mrpl22, Tcea3, Cbr3, Smap1, Klf16, Rps27l, Tmem147, Ola1, Apoo, Coq4, Mrpl36, Idnk, Kdg4

Down-regulated or lower (250):
5830417I10Rik, Abcc3, Abr, Adamts10, Adamtsl1, Adgrf5, Adrb2, Aff1, Ahctf1, Ahcyl2, Ahnak, Ak1, Akr1c19, Aldh3a2, Als2, Ankrd50, Aox3, Apoe, Arap2, Arfgef2, Arhgap27, Arhgap45, Arhgef11, Arhgef19, Arl5a,
Arrb1, Arrdc3, Atp2a3, Atp7a, Atp8b1, AU021092, Baiap3, Bmp1, Bmp3, Bnipl, Bpifb5, Brd2, C1galt1, C3, C6, Cachd1, Casd1, Ccdc117, Cdh1, Cdh16, Cers4, Cers6, Cfh, Chrnb1, Clic6,
Clstn1, Cnst, Col1a2, Col6a1, Col6a2, Copa, Cox6a2, Cpne2, Crlf1, Csgalnact2, Cth, Cyb5b, Dennd4c, Dock1, Dpp4, Dpp8, Dusp5, Ece1, Edem1, Edrf1, Efemp1, Ehd2, Elapor1, Eml6, Entpd1,
Ephb3, Eps8, Eps8l1, Erbin, Ero1a, Esyt2, Etnk1, F2r, Fads1, Fam43a, Fam53c, Fbxo30, Fbxo38, Fgd6, Fgf1, Fkbp15, Frmd6, Frs2, Fzd8, Gadd45a, Galnt13, Rgs16, Gjb6, Gm10052, Gm10709,
GM11518, Gm13841, Gm14519, Gm15801, Gm20431, Gm20458, Gm20775, Gm4202, Gm5641, Gm8210, Gm8783, Gpam, Gsdmd, Hc, Hgfac, Hipk3, Hspb1, Hykk, Idi1-ps1, Ids, Ift172, Igfbp7, Il1r1, Itga5, Itga8,
Itga9, Itpr2, Jak3, Jun, Kbtbd2, Kcnk5, Kctd12, Lamb3, Lbr, Lin7c, Liph, Lpl, Lratd2, Lrig1, Lrp3, Ltbp3, Maob, Map3k8, Med12, Mmp14, Mtmr3, Myh14, Myo1c, Nabp1, Nbr1,
Ndst1, Nebl, Nedd9, Neo1, Nfe2l1, Niban1, Arc, Notch2, Npas2, Npr2, Nr1d1, Nr1d2, Oga, Parva, Patj, Patz1, Pcdhga10, Pcdhgb2, Pcdhgb7, Pcmtd2, Pde8a, Pde8b, Pfkfb2, Pgghg, Pigg,
Pitpnm3, Pla2g4f, Plcg1, Plch2, Ppp1r15b, Ppp1r1b, Ppp6r3, Prdm1, Prkaa1, Prkci, Prkd3, Prrg3, Psca, Ptk2, Ptprk, Ptprm, Qpct, Rab15, Rabgef1, Ranbp2, Rapgef5, Rlim, Rnd3, Rpl3-ps1, Scarf2,
Scgb1c1, Sec14l3, Sema3b, Serinc5, Serpinf1, Sf3b3, Sgce, Sgk1, Sh3tc1, Shroom3, Skil, Slc13a3, Slc26a9, Slc38a2, Slc4a5, Slc52a3, Slc6a14, Slit3, Smcr8, Snrnp200, Sntb1, Sord, Sorl1, Sowahc, Specc1l,
St6galnac6, Stat6, Tfcp2l1, Tfrc, Tgfbr2, Thbs1, Thbs3, Tinagl1, Tmem132d, Tmem154, Tmem168, Tmem178, Tmprss4, Tns2, Trf, Trpm6, Ugcg, Vcl, Vegfa, Ythdf3, Zfp185, Zfp219, Zfp445, Zfx, Zxda

Gene list: Senescence Apoptosis Pulmonary At2 GSE132908 1
Study: GSE132908
